# CPC020 HT29 6H-BRD-K50234570-10.0

Organism: Homo sapiens
Source: Enrichr library LINCS L1000 Chem Pert
Set type: genes differentially expressed after treatment with a drug or compound
Resource: https://clue.io/

Up-regulated or higher (71):
- AASS (aminoadipate-semialdehyde synthase)
- ACO1 (aconitase 1)
- ADCY2 (adenylate cyclase 2)
- ADH5 (alcohol dehydrogenase 5 (class III), chi polypeptide)
- AKAP13 (A-kinase anchoring protein 13)
- ALDOB (aldolase, fructose-bisphosphate B)
- AMT (aminomethyltransferase)
- AMZ2 (archaelysin family metallopeptidase 2)
- APOE (apolipoprotein E)
- ARL6IP1 (ARL6 interacting reticulophagy regulator 1)
- ASGR2 (asialoglycoprotein receptor 2)
- ASRGL1 (asparaginase and isoaspartyl peptidase 1)
- AZGP1P1 (AZGP1 pseudogene 1)
- BCR (BCR activator of RhoGEF and GTPase)
- BFAR (bifunctional apoptosis regulator)
- BRCA2 (BRCA2 DNA repair associated)
- BSPRY (B-box and SPRY domain containing)
- C11ORF48
- C1QA (complement C1q A chain)
- C5 (complement C5)
- CCL25 (C-C motif chemokine ligand 25)
- CCR9 (C-C motif chemokine receptor 9)
- CDC40 (cell division cycle 40)
- CDHR1 (cadherin related family member 1)
- CENPN (centromere protein N)
- CEP76 (centrosomal protein 76)
- CNTN1 (contactin 1)
- CR2 (complement C3d receptor 2)
- CROCC (ciliary rootlet coiled-coil, rootletin)
- DGCR11 (DiGeorge syndrome critical region gene 11)
- DICER1 (dicer 1, ribonuclease III)
- DTL (denticleless E3 ubiquitin protein ligase adapter)
- ECD (ecdysoneless cell cycle regulator)
- EDA (ectodysplasin A)
- EDEM3 (ER degradation enhancing alpha-mannosidase like protein 3)
- ERLIN1 (ER lipid raft associated 1)
- FAM149B1 (family with sequence similarity 149 member B1)
- FOXC2 (forkhead box C2)
- GAPDH (glyceraldehyde-3-phosphate dehydrogenase)
- GRID2 (glutamate ionotropic receptor delta type subunit 2)
- HEMK1 (HemK methyltransferase 1, mitochondrial release factors N(5)-glutamine)
- HNF4G (hepatocyte nuclear factor 4 gamma)
- HOMER2 (homer scaffold protein 2)
- HSP90B1 (heat shock protein 90 beta family member 1)
- HSPH1 (heat shock protein family H (Hsp110) member 1)
- IGHM (immunoglobulin heavy constant mu)
- INTS3 (integrator complex subunit 3)
- ITGB1BP1 (integrin subunit beta 1 binding protein 1)
- JPT2 (Jupiter microtubule associated homolog 2)
- KLHL21 (kelch like family member 21)
- LOXL1 (lysyl oxidase like 1)
- LYRM1 (LYR motif containing 1)
- MAIP1 (matrix AAA peptidase interacting protein 1)
- MELK (maternal embryonic leucine zipper kinase)
- MNAT1 (MNAT1 component of CDK activating kinase)
- NOP16 (NOP16 nucleolar protein)
- NOTCH1 (notch receptor 1)
- NREP (neuronal regeneration related protein)
- NUSAP1 (nucleolar and spindle associated protein 1)
- PHGDH (phosphoglycerate dehydrogenase)
- PKP3 (plakophilin 3)
- PPCDC (phosphopantothenoylcysteine decarboxylase)
- PTK2B (protein tyrosine kinase 2 beta)
- SH3BP5 (SH3 domain binding protein 5)
- SIRT3 (sirtuin 3)
- SLC27A3 (solute carrier family 27 member 3)
- SMC1A (structural maintenance of chromosomes 1A)
- SPACA9 (sperm acrosome associated 9)
- SPEN (spen family transcriptional repressor)
- UBQLN2 (ubiquilin 2)
- ZNF586 (zinc finger protein 586)

Down-regulated or lower (58):
- ACO2 (aconitase 2)
- ADAMTS7 (ADAM metallopeptidase with thrombospondin type 1 motif 7)
- ADK (adenosine kinase)
- AK2 (adenylate kinase 2)
- ALDH3B1 (aldehyde dehydrogenase 3 family member B1)
- ALDOA (aldolase, fructose-bisphosphate A)
- AMN (amnion associated transmembrane protein)
- ANAPC5 (anaphase promoting complex subunit 5)
- ARHGDIA (Rho GDP dissociation inhibitor alpha)
- ATXN10 (ataxin 10)
- AURKA (aurora kinase A)
- BHLHE40 (basic helix-loop-helix family member e40)
- BMAL1 (basic helix-loop-helix ARNT like 1)
- BMP7 (bone morphogenetic protein 7)
- CALM1 (calmodulin 1)
- CALU (calumenin)
- CD3E (CD3 epsilon subunit of T-cell receptor complex)
- CD82 (CD82 molecule)
- CDC16 (cell division cycle 16)
- CLEC1B (C-type lectin domain family 1 member B)
- CLN5 (CLN5 lysosomal BMP synthase)
- COPB2 (coat protein complex I subunit beta 2)
- COPS7B (COP9 signalosome subunit 7B)
- COPS8 (COP9 signalosome subunit 8)
- CREBBP (CREB binding lysine acetyltransferase)
- CRLF1 (cytokine receptor like factor 1)
- CRYZ (crystallin zeta)
- CTTN (cortactin)
- CXCR5 (C-X-C motif chemokine receptor 5)
- DTX2 (deltex E3 ubiquitin ligase 2)
- DYRK1B (dual specificity tyrosine phosphorylation regulated kinase 1B)
- DYRK2 (dual specificity tyrosine phosphorylation regulated kinase 2)
- FGF21 (fibroblast growth factor 21)
- GALK2 (galactokinase 2)
- GATA3 (GATA binding protein 3)
- GUCY1B1 (guanylate cyclase 1 soluble subunit beta 1)
- ITGB4 (integrin subunit beta 4)
- KCNJ16 (potassium inwardly rectifying channel subfamily J member 16)
- KIF3B (kinesin family member 3B)
- KLHL26 (kelch like family member 26)
- LHCGR (luteinizing hormone/choriogonadotropin receptor)
- MPP3 (MAGUK p55 scaffold protein 3)
- NOS3 (nitric oxide synthase 3)
- NPAS2 (neuronal PAS domain protein 2)
- NR4A3 (nuclear receptor subfamily 4 group A member 3)
- OPRM1 (opioid receptor mu 1)
- OTUB1 (OTU deubiquitinase, ubiquitin aldehyde binding 1)
- PRMT8 (protein arginine methyltransferase 8)
- RREB1 (ras responsive element binding protein 1)
- SLC26A1 (solute carrier family 26 member 1)
- SLCO5A1 (solute carrier organic anion transporter family member 5A1)
- TMT1A (thiol methyltransferase 1A)
- TNFRSF21 (TNF receptor superfamily member 21)
- TOR1AIP1 (torsin 1A interacting protein 1)
- UBR5 (ubiquitin protein ligase E3 component n-recognin 5)
- YRDC (yrdC N6-threonylcarbamoyltransferase domain containing)
- ZNF821 (zinc finger protein 821)
- ZNF83 (zinc finger protein 83)
